Set: K562 STREPTOZOTOCIN 10UM 24H
Species: Homo sapiens
Database: Enrichr library Sciplex Drug Perturbation Signatures 2025
Set type: genes differentially expressed after treatment with a drug or compound
Resource: https://jaspar.elixir.no/

Up-regulated or higher (498):
NSD2 BRIP1 SPTBN2 EFCAB14 DNM2 RFX1 SNW1 GOLGA2 GDA PARD3 INVS SUCLG2 PEAK1 TIMM44 WDR45 MAP2K5 RB1CC1 ANKRD28 TLK2 TRRAP PAICS ZFYVE9 SLC25A17 MYH10 MICU1
RPS8 UBR4 RHD USP14 SNX29 RPS6KA1 DDX50 RPS6KA3 NCOA1 GALNT2 DENND4A CYRIB TOX4 PACS1 KMT2A LCMT1 SPIRE1 NSMCE2 ASH1L ZCCHC7 ZNF623 GPATCH8 KIF2A SMURF1 ZMYM4
UNK LCORL ERO1B SREK1IP1 ABCC1 SGMS1 DIAPH3 WDR70 ATXN2 DNAJC8 ZFPM2 RNFT2 FBXL20 SLC4A1 RAB31 CORO1B ZFP64 EPS15 AP3M1 CDC45 GTF2IRD1 TRIM24 PRKDC TAC4 UIMC1
XRCC2 NAA35 SLC39A11 E2F3 NDUFA10 MAN1A1 TARBP1 RAD51B STAT5B IFNGR2 PHTF2 CBR4 TCF20 SUGT1 RC3H2 CDT1 CNTNAP2 DHRS3 NMT1 HLTF SH3GL1 KIAA0232 MARK2 ARID3A RANBP2
CANX KMT2E KIF13A GDNF DENND4C SLC9A8 RNF10 PPP3CA SETD5 KDM2A IGF2BP2 SPNS1 CSNK1A1 LMBR1 GNB1 NUSAP1 GPATCH1 POLD1 ITFG1 STAT3 SEL1L NPLOC4 POLK SRRM2 PPIE
WDR26 MDN1 PRIM2 PIK3C2A FOXP1 THOC2 DOCK2 MED27 ELP6 RTN3 AHI1 TRA2A PRKACB LPIN1 SLC6A8 GABRG3 STAU2 CPED1 NARS2 ENOSF1 PDE7A HMBOX1 SPC25 ZYG11B ATAD5
CLTCL1 OTUD5 YWHAB TANGO2 COP1 PRRC1 SEC62 RNF216 ZDHHC14 CPSF4 CUL4A GFPT1 RABGAP1L TCERG1 BRWD1 ARHGAP12 CSTF3 HACD3 NDUFS1 REV1 DDX56 RACK1 SESN1 SRRM1 CWF19L2
PIP4K2A RPS13 TNFAIP8 CAMKMT KGD4 VDAC2 PPIG NADK PCMT1 CDKL1 TAOK3 BRCA1 REV3L NFX1 ADGRB3 IARS1 GPR107 TAX1BP1 EXOC2 HIVEP1 TMED8 ZFX ZNF274 QSER1 FLOT1
PPP2R5C EDARADD OGT SCAF4 SLC12A9 CREG1 NAA25 AHCYL1 SOS2 ARHGAP35 BET1L BTK NUDT21 RSRP1 STMN1 ASCC3 LRP8 DEK RABEPK RPRD2 GPBP1L1 ARPC4-TTLL3 RPL37 NDUFA5 RABEP1
SLC25A37 DNAJC2 IGF1R MED15 PMM2 NUCKS1 TMEM209 MTHFR EPC1 TNRC6A SWI5 MAP3K5 RPL32 PRR12 ZNF804B DHX9 PRPF38B LARP4B SPAG9 XPO7 GATAD2A RERE GMEB1 NETO2 EP300
CREB3L2 SPATC1L KPNA6 ANKRD17 WDR43 MLEC PIP5K1A EMSY FAM193B RCC2 ASXL2 STK24 OXCT1 CDC42BPA RCOR1 TNPO2 PDE8A ROCK2 STEAP1B PRKCB ZBTB20 GOLGA4 VPS26C RREB1 SPATS2
CLCF1 UPF2 ELP4 IPO9 EXOSC9 SSH2 FKBP5 FAM234A PCNT KEL CHD4 HIP1 PARP1 FOXRED2 STX6 DYRK1A RBBP8 TUT4 FAM13B PPARD SMAD3 ACIN1 EGFL7 CPQ EPRS1
KTN1 HBG2 RPS6KC1 EML4 SPC24 USP3 POLR1A ANO6 SEC24D AGPS KMT2D WNT5B SNRPD3 ANK1 TMEM135 VRK2 HM13 PPP2R1B SOD2 HNRNPU SUCLG1 TLK1 PDXK PCGF3 ERCC3
SFXN5 QKI ZBTB7A YARS1 RAD54B AARS1 MRPL13 THOC7 MTHFD1 GOLPH3L WAPL TUBA1B CHD1 MACROH2A1 CUL5 GAN ATP1B3 UBR5 NCAPD3 KLHL13 PPP6R1 UBXN4 YME1L1 FANCL PCSK6
TMEM165 CUL1 CS TRAPPC11 ABCC4 ARHGAP24 EHBP1 RAP1A PSMA5 MAP3K4 LIMD1 RANBP3 MBTD1 EIF2B3 RNF130 RBM41 USP8 TMEM50B RORA TET1 CAMTA1 CLSPN PPP3CB ARID1B PHF20
LRCH3 NUCB1 IMMP2L NDUFS8 DCAKD ZNF800 STIM1 UBTF CEP350 CCNI EXOC6 CPSF1 PFKFB4 FBXO42 XRCC3 PLEC KLHL8 VAC14 SOX6 RPS17 SS18 CHD6 PFKL FANCI MELK
UBE2D3 PPFIA1 DNM1 GAB2 DDX42 ARPC2 CD46 SLC30A5 FLNB ZNRF1 PRKAR2B CCDC6 IQCB1 ORAI2 ZNRF3 DNAJC6 SIK3 KIAA1958 SENP7 EPS15L1 FBXL18 SLC2A13 FBXL19 PDZD8 DDX6
POFUT4 TBCK COG5 SYCP2 PGPEP1 ARHGAP11B DMXL1 SQSTM1 KCTD20 TMEM267 RBL1 BAZ1B VWA8 PIGB DHRS7B NDUFB9 GLG1 PSME3IP1 USP24 ANKRD23 TAF3 RPL23 MAML2 DHX29 TMEM123
LUC7L3 XKR3 CUX1 MTDH DIP2A IBTK AP3D1 SERPINA2 PHIP ELF2 JAK2 COPB1 CALU AKAP9 UBR3 MLLT10 SLC25A5 CCDC137 NFIA FGF13 SNRPG KCNQ5 SCMH1 PLD3 ANAPC5
NOL10 LTBP4 CALR MMS22L SCAF11 TRNAU1AP TNRC6C NEMF UBAP2 LDAH FDFT1 WSB1 PABPC1 PRP4K BLVRB SRSF10 TUSC3 EEA1 USP48 EXOSC10 ARHGEF12 SEPTIN6 BCL6

Down-regulated or lower (500):
ABCA7, ABCB8, ABHD3, ABO, ACTN4, ACTR2, ADAMTS3, ADGRE5, ADGRV1, ADPGK, AGAP1, AGPAT3, AGPAT5, AKIRIN1, ALDH1A2, ALG13, AMBRA1, ANK3, ANKRD11, ANTXR2, ANXA2, AOPEP, ARB2A, ARHGAP15, ARHGAP6,
ARID4B, ARL15, ARL5A, ARL8B, ARPC5, ASF1B, ASH2L, ASPH, ATF5, ATP6V0D1, ATXN3, ATXN7L1, B4GALT1, BABAM2, BACH2, BAZ1A, BBX, BCAS3, BCAT1, BCL2L1, BCL2L13, BCOR, BLTP3A, BRAF, CAMK2G,
CAPZA2, CAPZB, CBFA2T3, CCDC12, CCDC14, CCDC88A, CCDC88C, CCDC91, CCNF, CCT4, CD55, CD59, CDC123, CDK17, CENPE, CENPF, CEP104, CEP170, CEP85, CEPT1, CERS6, CFAP97, CFLAR, CHD3, CHD8,
CHMP4B, CLIC1, CLIP1, CLTC, CMC1, CMTM4, CNKSR3, CNOT4, COASY, COX6A1, CPEB4, CPPED1, CRADD, CSMD1, CTBP2, CTNNA1, CTSH, CUTA, CYB561, DBT, DCAF10, DCAF12, DCHS2, DCTN2, DDIT4,
DDX10, DDX39B, DGCR2, DHDDS, DHX34, DHX37, DIAPH1, DIP2B, DIS3L2, DLG1, DMTF1, DNAJC1, DPF2, DPH6, DYNLL1, ECE1, ECHDC1, ECM1, ECPAS, EDC3, EFTUD2, EGLN1, EGLN3, EIF2AK3, EIF3I,
EIF4G1, EIF4G2, EIF5B, ELOF1, EMC8, ENKUR, ENO1, ENPP3, ENSA, EP400, ESD, ESYT1, ESYT2, ETF1, EYA3, FAM117A, FAM241A, FAR1, FBXL17, FBXW11, FBXW7, FCHO2, FDPS, FHIT, FLNA,
FOXN2, FTO, FUBP3, FUT8, FYB1, FYCO1, GAPDH, GAPVD1, GART, GATAD2B, GCC2, GCN1, GEMIN5, GFM1, GFOD1, GGA2, GLUL, GMPR, GNL2, GPAT3, GRB2, GTPBP10, GTPBP2, H2AC6, H2BC11,
H3C4, HARS1, HBE1, HBG1, HBZ, HDAC8, HECTD1, HERC2, HMGA1, HMGB1, HMGCS1, HOMER1, HP1BP3, HPCAL1, HSP90AA1, HSP90B1, HSPD1, HYCC2, ICE1, INO80, INSIG1, INTS10, IPMK, IPO11, IPO7,
IQGAP1, ITGB5, JMJD1C, KANSL1, KDELR1, KDM1B, KDM4C, KDM5A, KDM5B, KIAA0319L, KIAA1328, KIFC3, KMT5B, KNL1, KPNA4, KRI1, KRT18, KRT8, KYAT1, LAPTM4B, LETMD1, LIMS1, LMNB2, LNPEP, LNPK,
LRBA, LRP10, LRRC8B, LSM14A, LTAP1, LTBP1, MAGT1, MAN1A2, MAP3K2, MAP4K3, MAP7, MAPK1, MARCHF3, MARK3, MBD4, MBNL1, MCPH1, MDC1, MDH2, MED13L, MEF2C, MEIS2, METTL8, MFN1, MGAT5,
MIB1, MICAL2, MICU2, MINDY2, MINDY3, MKI67, MKNK2, MLLT6, MSI2, MSN, MTCL2, MTFR1, MTOR, MUSK, MVD, MYADM, MYCBP2, MYO19, MYO3B, MYO6, NCKAP1, NCOA3, NCOR1, NDC80, NDUFAF6,
NDUFS4, NEBL, NFAT5, NFE2L1, NGLY1, NMU, NOP58, NPR2, NR2C2, NR3C1, NSUN6, NT5DC1, NUP107, NUP153, NUP205, NUP210, OCIAD1, PACSIN2, PAFAH1B1, PAFAH1B2, PANK3, PARD3B, PCDH9, PCNX4, PCSK7,
PDIA4, PFKP, PGK1, PHACTR4, PHF21A, PIAS1, PIAS2, PIF1, PITPNB, PKN2, PLCL1, PLEKHA5, PLEKHH2, PLOD1, POFUT3, POLE2, PPM1B, PPM1E, PPM1G, PPP1R2, PPP2R2D, PRKAA1, PRKCA, PRKD2, PROC,
PRPF40A, PRRC2C, PSMA3, PSMD14, PSME4, PTCD3, PTGES2, PTK2, PTPN4, PTPN7, PTPRJ, PTPRR, PUS7, PWP1, R3HDM1, RAB11FIP1, RAB27B, RAB3GAP1, RABGEF1, RANBP9, RASSF3, RBFOX2, RBM20, RBM39, RBMX,
RBX1, RC3H1, RCSD1, RELN, RERG, RFX7, RHAG, RHOA, RICTOR, RNF19A, RNF213, RNF24, RNF41, RPL11, RPL30, RPL36, RPL8, RPLP0, RPS10, RPS12, RPS18, RPS29, RTN4, RUNX1, RUSC2,
SCAF1, SCAF8, SCAP, SCFD2, SCN9A, SCYL2, SEC11A, SEC16A, SEMA3A, SENP5, SEPTIN9, SESN2, SETD2, SETD3, SLC20A2, SLC25A13, SLC25A21, SLC2A3, SLC31A1, SLC38A1, SLC6A6, SLC7A11, SMARCAD1, SMARCC1, SMYD3,
SON, SORCS1, SOS1, SP100, SPRED1, SPTB, SPTBN1, SREBF2, SRGAP2C, SRPK2, SSBP2, SSR4, ST6GAL1, STON2, STXBP5, SYNJ2, TAF15, TAF1B, TAF2, TAMM41, TBC1D5, TCF12, TCF25, TES, TESK2,
TET3, TFPI, TFR2, TFRC, TGOLN2, THADA, THEM4, TIMM23, TIMP1, TJP1, TMC6, TMEM230, TNIK, TNRC18, TOP2A, TOP2B, TPM3, TRAK1, TRAPPC12, TRAPPC8, TRIM27, TRPM4, TRPM7, TRPS1, TSC2,
TTC21B, TTC27, TXK, TYW1, UBA2, UBA6, UBAC1, UBE2D2, UBE2H, UBE2L3, UBE2V2, UBE3C, UBE3D, UBL4A, UNC13B, URI1, USO1, USP15, USP34, USP6NL, USP9X, UTP4, VAPA, VCL, VKORC1L1,
VPS13A, VPS13D, WAC, WARS1, WBP1L, WNK1, WWC2, WWOX, XPO5, XRCC5, XYLB, YARS2, YES1, YIPF4, YWHAE, ZBTB11, ZBTB38, ZCCHC14, ZFAND3, ZFC3H1, ZMYND8, ZNF280B, ZNF562, ZNF627, ZNF652
